BNIP3
Homo sapiens, Harmonizome dataset CM4AI KOLF21J CRISPRi Gene Perturbation Atlas

BCL2/adenovirus E1B 19kDa interacting protein 3. This gene is encodes a mitochondrial protein that contains a BH3 domain and acts as a pro-apoptotic factor. The encoded protein interacts with anti-apoptotic proteins, including the E1B 19 kDa protein and Bcl2. This gene is silenced in tumors by DNA methylation. [provided by RefSeq, Dec 2014] (NCBI Entrez Gene Database, 664)

Set type: gene perturbation
Association: gene-gene perturbation associations by differential expression of gene A following perturbation of gene B
Measurement: gene expression by RNA-seq

Increased expression (269):
MMP3 ARL5C NPPC SLC46A2 FOXJ1 MSX2 UBE2U SLC39A5 DMBX1 BLNK GABRR2 C7 CMPK2 TMPRSS7 POMC ACTL8 GOLGA8N NPPA SELPLG CCDC154 SLC6A2 MFSD6L CD96 ERVV-2 SP6
OR2B6 DDN TOMM20L DUXB COLEC10 LDHC SCGB3A1 HES7 NCF4 CARD18 TREM1 SLC25A45 BMP3 SLC39A12 SP5 HMX1 AIPL1 KCNU1 SPON2 HIC1 GPAT2 IL18R1 PRDM16 TAS2R13 FAM216B
PAX6 SLC22A13 OLIG1 GDNF BIRC7 MS4A15 LGI1 NPIPA8 WNT8B MMP20 STAP1 TMPRSS11D OR1R1 IFIT1B ASB4 RANGRF C1QC TBX10 HTR3C TAF1L CSAG2 NDP LTK SRGN BNC1
SPMIP1 SPATA31F3 ZC3H11C ADAMTSL4-AS2 IRF2-DT LOC124906010 DNAAF6 PLPP4 HAO2 CD300LF GDF7 ZAR1L PTP4A1 IRF8 IRF5 PRB2 IZUMO4 PVRIG CYP26C1 FRMD7 SLC22A10 COL19A1 HOXC6 OR2AT4 SHC4
VCX3B C9 CLDN24 GJD2 OR2L2 APOBEC4 APOBEC1 RNF113B SCRT2 TPBGL NR4A3 NUTM2A TNR NUPR1 RSPH10B2 BTNL8 AQP6 CRYBB3 NOX1 WFDC6 PKDREJ GPR12 CST4 PRAME RUFY4
FIGLA TCF21 ZP2 VAX2 IL17REL CNTF ERICH3 TRIM50 EVPLL GRIN3B PHOX2A GSTA2 PRSS38 SOSTDC1 NCR3 CD28 NKX6-2 SERPINB3 MEIS2 SCNN1B TPPP3 CNGB3 KLK12 COL6A5 FSHR
LRRC19 UTS2R SLC4A1 TH AMH DKK1 ZNF534 EBI3 TEX38 FGF10 GALNT6 A1CF DBH FXYD3 ALDH1A1 TMPRSS15 AMIGO3 AREG AOC1 ALDH8A1 SGCA MMP13 PPP1R3G RP1 IRX1
CHRDL2 PADI6 TGM5 TGM4 ICA1 PABPC1L2B IFI16 THOC2 GPAT3 EID3 GRM2 PLEKHM3 LRRC72 ACVR2B TUBG2 CDNF AGPAT4 ZNG1A CSNK1A1 ANAPC1 PHF2 CASP7 HRC MON2 IPO8
TTLL6 GSAP AK7 SEC23B TOPBP1 FBXO42 ADGRA3 CDIPT PEX11A H4C9 IQCN NPIPB15 UBE2L5 PRRT1B AKR7A3 NUDT21 NUBP1 CCN2 SPHK2 TMTC2 ZNF345 EXOSC6 WDR7 CD1D TUBE1
ACSL6 STX11 GNRHR TMEM229B FCGR2A AKR1D1 MED12L SPMIP4 SPRR2F ARR3 GPR157 CDCA7L NOS1AP TMEM25 PRR14L GRIN2B PSAT1 NOC3L CMBL MAP7D2 H2BC4 GNS VPS9D1 GALNT17 CASKIN1
CCM2L RAB11FIP1 CRY1 CSDE1 PARD3 C5orf63 GDPD2 NBPF11 MFAP2 MEIS3 FGF2 CCZ1B PAF1 TRIM4 MET ANKRD28 USP47 ABLIM1 MLLT1

Decreased expression (124):
C7orf78 CLC ADAM11 CLSTN2 ZNF804A PRSS53 PDCD1 SLC22A16 PCDHGB1 DACT3 PCDHB12 DIO1 ERVFRD-1 PTGER4 PLEKHG7 TNS4 UBA7 ADTRP PPBP PDE6C MYBPHL EGLN1 ENPP6 SLC37A2 CAMK2A
KCNF1 SPMIP3 PTH2R RHCG LTF CDH22 MMAA GOLGA8K TAFA3 PCDHAC2 SERPINA5 GTSF1 SNORC S100B NCLN ABCF1 HIPK4 FSAF1 SCAMP3 TXNDC15 RPL35A BTN2A2 TXN2 RPS26 PDIA5
CHRNA5 CHEK2 TMEM151B HMGN5 TOX2 PDXP GSE1 FAM47E CCDC184 TBCD HSPB6 NLRC3 RBX1 GET4 AZU1 SWAP70 LY6G5C ELMO3 CD7 PMP22 ISOC2 RNF138 DRD3 ACYP2 SFT2D3
RPL11 LIMCH1 RNF170 VSTM5 ATP5MG SLC5A10 PLD1 AP1G2 GNB3 NOTCH2NLC TMBIM6 AHCYL1 PPP1R37 SAAL1 HIP1R SRPRA KIF22 PLBD1 ZNF318 ZBTB35 ACTN4 KBTBD4 FMNL3 ATCAY RCOR3
PHF23 SMARCC1 HDAC3 SCLT1 TMX4 RPS17 SUSD6 SYPL1 IL17D DPF2 CRNKL1 TMSB15C PRSS48 TMUB2 AP4B1 PSMA3 LAMTOR1 PHF13 RPS15A SGIP1 PNPLA4 WASL TAX1BP3 BUB3
